Organism: Homo sapiens
Source: Harmonizome dataset CMAP Signatures of Differentially Expressed Genes for Small Molecules
Set type: small molecule perturbation
Association: gene-small molecule associations by differential expression of gene following small molecule perturbation
Measurement: gene expression by microarray

Increased expression (98):
- ABCC2 (ATP binding cassette subfamily C member 2)
- ADAM22 (ADAM metallopeptidase domain 22)
- AKR1C1 (aldo-keto reductase family 1 member C1)
- AP1S1 (adaptor related protein complex 1 subunit sigma 1)
- ARTN (artemin)
- ASIC1 (acid sensing ion channel subunit 1)
- BAHCC1 (BAH domain and coiled-coil containing 1)
- BAIAP2 (BAR/IMD domain containing adaptor protein 2)
- BCAS3 (BCAS3 microtubule associated cell migration factor)
- BTNL3 (butyrophilin like 3)
- CACFD1 (calcium channel flower domain containing 1)
- CACNA2D2 (calcium voltage-gated channel auxiliary subunit alpha2delta 2)
- CDK5RAP2 (CDK5 regulatory subunit associated protein 2)
- CFAP69 (cilia and flagella associated protein 69)
- CNGB3 (cyclic nucleotide gated channel subunit beta 3)
- CPEB1 (cytoplasmic polyadenylation element binding protein 1)
- CTNS (cystinosin, lysosomal cystine transporter)
- DCAF7 (DDB1 and CUL4 associated factor 7)
- DGCR8 (DGCR8 microprocessor complex subunit)
- DNAL4 (dynein axonemal light chain 4)
- DND1 (DND microRNA-mediated repression inhibitor 1)
- DTX2P1-UPK3BP1-PMS2P11 (DTX2P1-UPK3BP1-PMS2P11 readthrough, transcribed pseudogene)
- EML2 (EMAP like 2)
- EPN3 (epsin 3)
- ETV1 (ETS variant transcription factor 1)
- EVI5 (ecotropic viral integration site 5)
- FBXL7 (F-box and leucine rich repeat protein 7)
- FBXO31 (F-box protein 31)
- FOXD2 (forkhead box D2)
- GATA2 (GATA binding protein 2)
- GLDC (glycine decarboxylase)
- GM2A (ganglioside GM2 activator)
- GOSR2 (golgi SNAP receptor complex member 2)
- GPRIN2 (G protein regulated inducer of neurite outgrowth 2)
- HIRA (histone cell cycle regulator)
- HOXB5 (homeobox B5)
- ICOSLG (inducible T cell costimulator ligand)
- IFI6 (interferon alpha inducible protein 6)
- INO80B (INO80 complex subunit B)
- INPP5J (inositol polyphosphate-5-phosphatase J)
- ITK (IL2 inducible T cell kinase)
- KCNJ2 (potassium inwardly rectifying channel subfamily J member 2)
- KDM8 (lysine demethylase 8 (putative))
- KIF1C (kinesin family member 1C)
- KLHL36 (kelch like family member 36)
- KMT5A (lysine methyltransferase 5A)
- KRT8P12 (keratin 8 pseudogene 12)
- LINC00597 (long independently transcribed non-coding RNA 597)
- LRP5L (LDL receptor related protein 5 like (pseudogene))
- MAPT (microtubule associated protein tau)
- MEFV (MEFV innate immunity regulator, pyrin)
- MFGE8 (milk fat globule EGF and factor V/VIII domain containing)
- MGAT3 (beta-1,4-mannosyl-glycoprotein 4-beta-N-acetylglucosaminyltransferase)
- MLH3 (mutL homolog 3)
- MOCS1 (molybdenum cofactor synthesis 1)
- MTAP (methylthioadenosine phosphorylase)
- MYOF (myoferlin)
- NKX3-2 (NK3 homeobox 2)
- NPEPL1 (aminopeptidase like 1)
- NTNG1 (netrin G1)
- OVGP1 (oviductal glycoprotein 1)
- PDE8B (phosphodiesterase 8B)
- PDGFB (platelet derived growth factor subunit B)
- PDLIM3 (PDZ and LIM domain 3)
- PFKFB2 (6-phosphofructo-2-kinase/fructose-2,6-biphosphatase 2)
- PIK3R1 (phosphoinositide-3-kinase regulatory subunit 1)
- PLEKHF1 (pleckstrin homology and FYVE domain containing 1)
- PMS2P3 (PMS1 homolog 2, mismatch repair system component pseudogene 3)
- PRR4 (proline rich 4)
- PSMB9 (proteasome 20S subunit beta 9)
- PTPN18 (protein tyrosine phosphatase non-receptor type 18)
- PTPRE (protein tyrosine phosphatase receptor type E)
- RAB11B (RAB11B, member RAS oncogene family)
- RAB3GAP2 (RAB3 GTPase activating non-catalytic protein subunit 2)
- RAB3IL1 (RAB3A interacting protein like 1)
- RAD54L2 (RAD54 like 2)
- RANBP1 (RAN binding protein 1)
- RELB (RELB proto-oncogene, NF-kB subunit)
- RHOBTB3 (Rho related BTB domain containing 3)
- RPP25 (ribonuclease P/MRP subunit p25)
- SAMD4A (sterile alpha motif domain containing 4A)
- SCN8A (sodium voltage-gated channel alpha subunit 8)
- SENP5 (SUMO specific peptidase 5)
- SFTPB (surfactant protein B)
- SIRT5 (sirtuin 5)
- SIX2 (SIX homeobox 2)
- SLC20A2 (solute carrier family 20 member 2)
- SMAD5 (SMAD family member 5)
- SNRK (SNF related kinase)
- SOS2 (SOS Ras/Rho guanine nucleotide exchange factor 2)
- SSX3 (SSX family member 3)
- ST3GAL6 (ST3 beta-galactoside alpha-2,3-sialyltransferase 6)
- SUGP1 (SURP and G-patch domain containing 1)
- TRMO (tRNA methyltransferase O)
- VEZT (vezatin, adherens junctions transmembrane protein)
- XYLB (xylulokinase)
- ZNF492 (zinc finger protein 492)
- ZNF768 (zinc finger protein 768)

Decreased expression (99):
MEIS1 STEEP1 XAB2 TSKU GOLGA1 PLD2 XDH MFSD11 EXD3 TTN IFT70A PLA2G7 NECAP2 ODAD2 ZNF639 FLCN GFOD1 PCBP4 KDM5C DCP1A TPRA1 IFNAR1 GALK1 OR7E156P FA2H
TRPM4 AMT MTHFSD BFSP1 CTAGE9 NSUN3 TUT1 NDUFAF7 INF2 LOC100127972 RAB4B H2BC14 CIAO3 KCNN4 POTEKP CEMIP2 PRKACG PALMD FPGS FBXL2 THBS3 ENTPD5 TEDC2 SLC44A1 GNG7
H1-3 ANXA2P1 SAA4 C1RL ADAM15 BCORL1 RPH3AL ZNF215 MNX1 ZFP30 CD3D RASA2 EYA4 SH2D4A IDI2-AS1 LIFR CRYBA2 BTF3P12 CCS KCTD7 GPX2 SARS2 TTLL7 SULT1B1 UGGT1
HDAC7 REXO4 TPCN1 SCG2 CSF1R SLC5A5 ACTG2 ANKFY1 CYP7B1 LOC100286895 IL6 ZFHX2 TBC1D19 IL11RA PADI1 EPPK1 CLCN2 TDRD7 CYP20A1 SMARCD3 CDADC1 TSPAN1 PIGZ GJC1

Gene list: arecoline-6322
